# CRCGN008_HEPG2_24H:N24

Organism: Homo sapiens
Source: Harmonizome dataset Carcinogenome Chemical Perturbation Carcinogenicity Signatures
Set type: small molecule perturbation
Association: gene-small molecule perturbation associations by differential expression of gene following small molecule perturbation
Measurement: gene expression by L1000 assay

TCDD-dioxin 1.56 nm perturbation at 24 h in HEPG2 (Carcinogenome)

Increased expression (63):
PPARG, GNAI1, VAT1, STK10, MYLK, LCN2, ABCC5, HOXA10, LOC122526780, RPP38, GSTZ1, INPP4B, RRAGA, CCL2, GARRE1, GPER1, PRR15L, EGF, SSBP2, TIAM1, HMOX1, SNAP25, CLPX, RAP1GAP, RRS1,
MAPKAPK5, CRYZ, NFKBIA, LPGAT1, CEBPD, MINDY1, PLS1, MVP, TXNRD1, MAP7, CYB561, ID2, CYCS, BAG3, TMEM50A, NANOS3, CNPY3, MEST, HOXA10-HOXA9, RALB, THAP4, CAB39, YTHDF1, GRB10, WDTC1,
MAPKAPK2, SKIC8, SIGIRR, NDUFS1, CDC25B, ETFA, BTBD3, SPX, ESRP1, LOC102723713, TNFRSF21, STAP2, OLFM4

Decreased expression (37):
TLCD3A, DUSP11, ZMIZ1, DDX3Y, EDEM1, RNF167, UGDH, C5, DDIT4, MAPK13, RBM15B, ETS1, PSRC1, IL4R, AURKB, RBM34, SMIM29, RHOBTB2, SMYD5, GMCL1, INSIG1, FHL2, ORM1, STMN1, RGS18,
TRIB3, RWDD2A, PSMG1, GZMH, ARID5B, TARBP1, LIAS, F8, PADI3, CRIPT, HAT1, AIM2
